Organism: Homo sapiens
Source: Enrichr library LINCS L1000 Chem Pert Consensus Sigs
Set type: genes differentially expressed after treatment with a drug or compound
Resource: https://maayanlab.cloud/sigcom-lincs/#/Download

Up-regulated or higher (247):
AAMDC, ABCA8, ABLIM1, ACAA2, ACTR10, ADCY9, ADH1B, AGR2, AHNAK2, ANKRD10, ANXA3, ANXA4, ANXA6, ARHGAP29, ARHGDIB, ARMCX6, ATP6V1D, AUH, AZGP1, BPHL, BTN3A1, BTN3A2, BTN3A3, C2CD2, CACNA2D2,
CAP1, CAPG, CARMIL1, CASP7, CAV1, CAV2, CCDC92, CCN1, CCN2, CD151, CD52, CD99, CDIPT, CDK5RAP3, CEACAM5, CEACAM6, CEP68, CERK, CERS6, CFD, CFDP1, CGRRF1, CHGB, CHMP3, CIRBP,
CLEC3B, COCH, COL4A5, COL4A6, CRABP2, CRBN, CREB3L2, CRIP1, CRYAB, CST1, CX3CL1, CX3CR1, CXCL14, CXCL2, DAAM1, DDB2, DDHD2, DEPP1, DMD, DNAJB2, DPYSL2, DSG2, DUSP22, EDN1, EFEMP1,
ELF5, ERBB2, ESYT1, ETFB, F3, FABP4, FAM114A1, FAM13B, FARP1, FAXDC2, FHL1, FKBP9, FMO2, FNBP1, FNBP1L, FOLR1, FSTL1, FZD2, GABRP, GADD45B, GDI2, GMFG, GOLGB1, GPX3, HACD2,
HBP1, HMG20B, HOPX, HOXB6, HSPA1A, HSPA8, HSPB1, IL11RA, ILK, JCHAIN, KIF20A, KIT, KLC1, KLF6, KLHDC10, KLHDC2, KRCC1, KRT14, KRT15, KRT17, KRT7, LAMA3, LAMP1, LANCL1, LAPTM4B,
LBH, LEPR, LEPROT, LGALS3, LGALS4, LMO3, LPL, LXN, MAGED2, MAL, MAOA, MATN2, MEOX2, MFAP2, MGP, MGST3, MMP7, MMUT, MT1HL1, MT1M, MVP, MXRA7, MYL6, MYL9, MZT2A,
NAGK, NEDD9, NEFM, NEK9, NNMT, NPRL2, NT5DC2, OLFML2A, OPTN, OXTR, PAN2, PARVA, PBLD, PBX1, PCK1, PDGFD, PDLIM1, PDZK1, PDZK1IP1, PEG10, PHF20, PLA2G15, PLIN1, PNMA2, PODXL,
PPIC, PPOX, PPP2R5C, PRKACB, PRMT2, PRSS23, PXDC1, PXMP2, RAP2A, RARRES1, RFX5, RHOA, RHOB, RNF167, RNF5, RPS27L, RPS4Y1, RSRP1, S100A4, SAMD4A, SARAF, SCG2, SEC11A, SELE, SELENOW,
SERPINB1, SERPINB9, SH3BGRL, SLC35E2B, SLC75A1, SLPI, SNAP25, SNX7, SORBS1, SORBS3, SPG7, ST6GALNAC2, STAT5A, STAT6, STMN1, STX7, SV2C, TAGLN, TBC1D9B, TBCB, TFF1, TFF3, TGFBR2, TIA1, TMEM14A,
TMEM260, TMEM50A, TNNC1, TPM1, TPM2, TRAF5, TRAK2, TSC22D3, TSPO, TTC39A, TUBA1A, TUBB2A, TUBB2B, TXNIP, VAMP1, VAT1, VTCN1, WASF2, YIPF3, YPEL5, ZNF185, ZNF395

Down-regulated or lower (244):
ABCC4, ACLY, ADAMTS5, ADORA2B, AHR, AKR1C3, ALDH18A1, ALDOA, AMD1, AOC1, ARPC5L, ATF5, B3GNT2, B4GALT6, BAG2, BAMBI, BASP1, BHLHE40, BNIP3, C1S, CAMP, CCNA1, CD74, CDC45, CDC6,
CDK9, CES1, CHI3L1, CHST1, CHST11, CHST2, CKAP4, CLEC11A, CLEC7A, CLGN, COL14A1, COL15A1, CPM, CSGALNACT1, CSTA, CTPS1, DBF4, DDIT4, DDX21, DHCR7, DHRS2, DKC1, DLAT, DNMT1, DUSP2,
EFHD2, EIF5, EIF5A, ELAC2, ELOVL5, ENC1, ENPP2, ETF1, EXOSC4, EYA2, FADS1, FAM234B, FASN, FDX1, FKBP11, FPGS, FTH1, FXN, FXYD3, G0S2, GALNT7, GBE1, GINS1, GJA1, GLDC,
GLRX2, GPNMB, GPR183, GRB7, GSR, HERC5, HK2, HLA-DRA, HMGA1, HMOX1, HNRNPA0, HOMER1, HSPA9, IER3, IFIT1, IL13RA2, IL6, IMP3, IPO7, ISG15, JUNB, KCNJ2, KCNN4, KYNU, LAMP5,
LBP, LMNB1, LRIG1, LRP12, LRP8, LRRC17, LTF, LYN, LYZ, MAF, MAGEA11, MAP4K4, MAPK6, MARCKSL1, MCM10, MCM4, MECOM, MMP1, MMP12, MMP9, MRPL42, MSMO1, NAA15, NAMPT, NAV3,
NFIL3, NLRP2, NME1, NOP16, NUP88, ODC1, ORM1, P2RX5, P4HA1, PAICS, PBX2, PCDH17, PDGFRA, PDSS1, PDZRN3, PEG3, PFAS, PFN2, PHLDA1, PHLDA2, PIGA, PKM, PLA2G7, PLAUR, PLCXD1,
PLOD2, PLPP3, PLTP, PMAIP1, PNP, PPIF, PPP6C, PRKAR2B, PRMT1, PRPF4, PSMD11, PSMD12, PSME3, PTP4A1, PTPRD, PTX3, PUS7, RAD23B, RFC3, RFC5, RHOBTB3, RRAGD, RRP12, RRS1, RSAD2,
S100A12, S100A2, S100A8, S100A9, SATB2, SCD, SCD5, SCGB2A1, SERPINA1, SERPINE2, SFRP1, SFXN1, SGK1, SHQ1, SIK1, SLC22A4, SLC25A11, SLC25A32, SLC25A46, SLC2A3, SLC39A8, SLC4A4, SLC6A8, SLC7A11, SLCO4A1,
SNAPC1, SNCA, SNCAIP, SOBP, SOX9, SPART, SPRED2, SPRY2, SQLE, SRM, SRPK1, STAR, STC1, STEAP1, STIMATE, STX1A, SYNJ2, TBX3, TDO2, TF, TFRC, TGM2, TMEM131L, TMEM38B, TMEM97,
TMPO, TOP1, TRIB2, TRIB3, TSPAN13, TSPAN5, TSR1, TWIST1, UBE2E1, UBE2M, UCK2, VDAC1, VEGFA, WDR77, WNT5A, WT1, YRDC, ZFPM2, ZNF331

Gene list: L-778123
